Organism: Homo sapiens
Source: Enrichr library LINCS L1000 Chem Pert
Set type: genes differentially expressed after treatment with a drug or compound
Resource: https://clue.io/

Up-regulated or higher (74):
- NR3C1 (nuclear receptor subfamily 3 group C member 1)
- STUM (stum, mechanosensory transduction mediator homolog)
- ACOT11 (acyl-CoA thioesterase 11)
- RALBP1 (ralA binding protein 1)
- ABI2 (abl interactor 2)
- DIMT1 (DIM1 rRNA methyltransferase and ribosome maturation factor)
- TRIM13 (tripartite motif containing 13)
- NPY (neuropeptide Y)
- FERMT2 (FERM domain containing kindlin 2)
- CAMK2B (calcium/calmodulin dependent protein kinase II beta)
- AAK1 (AP2 associated kinase 1)
- ADAM17 (ADAM metallopeptidase domain 17)
- GBE1 (1,4-alpha-glucan branching enzyme 1)
- COPZ1 (coat protein complex I subunit zeta 1)
- FRZB (frizzled related protein)
- CMPK1 (cytidine/uridine monophosphate kinase 1)
- AKR1C3 (aldo-keto reductase family 1 member C3)
- CMAS (cytidine monophosphate N-acetylneuraminic acid synthetase)
- ELK1 (ETS transcription factor ELK1)
- LILRA6 (leukocyte immunoglobulin like receptor A6)
- ETAA1 (ETAA1 activator of ATR kinase)
- GAPDH (glyceraldehyde-3-phosphate dehydrogenase)
- EIF1AX (eukaryotic translation initiation factor 1A X-linked)
- TMEM97 (transmembrane protein 97)
- SPR (sepiapterin reductase)
- EPAS1 (endothelial PAS domain protein 1)
- DHRS12 (dehydrogenase/reductase 12)
- CALU (calumenin)
- BNC2 (basonuclin zinc finger protein 2)
- DPT (dermatopontin)
- COPS8 (COP9 signalosome subunit 8)
- WASHC3 (WASH complex subunit 3)
- C6orf120 (chromosome 6 open reading frame 120)
- PLS1 (plastin 1)
- TBC1D1 (TBC1 domain family member 1)
- ITGBL1 (integrin subunit beta like 1)
- AMACR (alpha-methylacyl-CoA racemase)
- DNAH3 (dynein axonemal heavy chain 3)
- EPS8L1 (EPS8 signaling adaptor L1)
- PATJ (PATJ crumbs cell polarity complex component)
- CASKIN2 (CASK interacting protein 2)
- ATXN10 (ataxin 10)
- CORO1A (coronin 1A)
- MTERF3 (mitochondrial transcription termination factor 3)
- FBXL12 (F-box and leucine rich repeat protein 12)
- CNOT4 (CCR4-NOT transcription complex subunit 4)
- FBXO9 (F-box protein 9)
- DRD1 (dopamine receptor D1)
- ANXA11 (annexin A11)
- C2CD2L (C2CD2 like)
- OTUB1 (OTU deubiquitinase, ubiquitin aldehyde binding 1)
- ALDOB (aldolase, fructose-bisphosphate B)
- FRMPD1 (FERM and PDZ domain containing 1)
- RETREG2 (reticulophagy regulator family member 2)
- CLPB (ClpB family mitochondrial disaggregase)
- CHKB (choline kinase beta)
- CCDC144A (coiled-coil domain containing 144A)
- NOS3 (nitric oxide synthase 3)
- LHX1 (LIM homeobox 1)
- EHD4 (EH domain containing 4)
- ACTB (actin beta)
- CD8B (CD8 subunit beta)
- MLLT11 (MLLT11 transcription factor 7 cofactor)
- EBP (EBP cholestenol delta-isomerase)
- CPNE3 (copine 3)
- AURKA (aurora kinase A)
- IPO9 (importin 9)
- FZD9 (frizzled class receptor 9)
- CEP85 (centrosomal protein 85)
- POU3F2 (POU class 3 homeobox 2)
- KLHL26 (kelch like family member 26)
- EFCAB11 (EF-hand calcium binding domain 11)
- FASTKD5 (FASTK mitochondrial RNA regulator 5)
- LMF2 (lipase maturation factor 2)

Down-regulated or lower (47):
- ACO1 (aconitase 1)
- ACTR2 (actin related protein 2)
- ADGRE3 (adhesion G protein-coupled receptor E3)
- AIMP2 (aminoacyl tRNA synthetase complex interacting multifunctional protein 2)
- ALX3 (ALX homeobox 3)
- AMD1 (adenosylmethionine decarboxylase 1)
- ANKRD2 (ankyrin repeat domain 2)
- ARHGAP25 (Rho GTPase activating protein 25)
- ARHGAP28 (Rho GTPase activating protein 28)
- ASGR1 (asialoglycoprotein receptor 1)
- ATP2A3 (ATPase sarcoplasmic/endoplasmic reticulum Ca2+ transporting 3)
- BABAM2 (BRISC and BRCA1 A complex member 2)
- BCR (BCR activator of RhoGEF and GTPase)
- BGN (biglycan)
- CAPN1 (calpain 1)
- CD320 (CD320 molecule)
- CDK10 (cyclin dependent kinase 10)
- CEP104 (centrosomal protein 104)
- CEP57 (centrosomal protein 57)
- CYP1A1 (cytochrome P450 family 1 subfamily A member 1)
- DBI (diazepam binding inhibitor, acyl-CoA binding protein)
- DDX4 (DEAD-box helicase 4)
- DDX43 (DEAD-box helicase 43)
- DHX29 (DExH-box helicase 29)
- DMAC2L (distal membrane arm assembly component 2 like)
- ECEL1 (endothelin converting enzyme like 1)
- ERG (ETS transcription factor ERG)
- FBXO28 (F-box protein 28)
- FKBP1A (FKBP prolyl isomerase 1A)
- FN1 (fibronectin 1)
- GABRR2 (gamma-aminobutyric acid type A receptor subunit rho2)
- GPR65 (G protein-coupled receptor 65)
- HFE (homeostatic iron regulator)
- JMJD6 (jumonji domain containing 6, arginine demethylase and lysine hydroxylase)
- LMO4 (LIM domain only 4)
- LYRM1 (LYR motif containing 1)
- MOK (MOK protein kinase)
- MYL9 (myosin light chain 9)
- NUSAP1 (nucleolar and spindle associated protein 1)
- PTPN1 (protein tyrosine phosphatase non-receptor type 1)
- RFX5 (regulatory factor X5)
- SH3BP5 (SH3 domain binding protein 5)
- SLF2 (SMC5/6 complex localization factor 2)
- SUB1 (SUB1 regulator of transcription)
- TBC1D31 (TBC1 domain family member 31)
- TIMP3 (TIMP metallopeptidase inhibitor 3)
- TUBB6 (tubulin beta 6 class V)

Set: CPC014 HA1E 6H-a2478-10.0
